Oxybuprocaine
Homo sapiens, Enrichr library LINCS L1000 Chem Pert Consensus Sigs

Set type: genes differentially expressed after treatment with a drug or compound
Resource: https://maayanlab.cloud/sigcom-lincs/#/Download

Up-regulated or higher (248):
CTSW, LGALS3BP, NUP85, PXDN, BHMT, POLE2, MCM6, SMCO4, SERPINF1, ALCAM, MCM5, IFRD2, TMEM123, SPINK2, LUM, DEGS1, IFITM3, SATB2, MRPS2, NOLC1, LMO2, COL4A1, CDC25A, SDC1, FBLN5,
PRR5L, GDPD5, F2R, SLCO4A1, DIPK1A, YWHAB, PDZK1, PCNA, HMOX1, DDX21, RFTN1, AHR, GBP1, DCK, TMEM223, GAMT, SPARC, AKR7A3, ARHGEF40, TMEM176A, METRN, KDM5D, IFNGR1, CIAO3, CCN2,
LMCD1, GTPBP8, CDC20, RGS13, CD58, ACAT1, RARRES2, ACTA2, LYZ, RRM2, FHOD1, CXCL14, ANPEP, RGS5, RASSF2, ENG, PDLIM2, SUV39H1, F12, MYBL1, LDB2, SIRT3, CST7, ASS1, DUSP2,
ADAT1, PPIF, PCLAF, TIMP3, NNMT, ACAA2, PPP1R14B, ABCA8, IL32, PDGFRA, CEMIP, CD69, PRKCQ, TSPAN4, SNAI2, LACTB2, CALD1, GALNT6, PXMP2, CDKN1B, CXCL10, MCM4, EEF1A2, RAPGEF5, FRZB,
THBS2, ADGRG2, BIN1, HOPX, AREG, FBXW7, CHAC1, HYAL1, TRIM22, JPT1, SERPINE2, ZWINT, TAF10, GOLGA8A, TMEM38B, BBOX1, SPHK1, BPHL, TMEM176B, NKG7, BUB3, RECQL, GMDS, ACAT2, BAZ1A,
EVI2A, CTSA, BGN, MCAM, COL6A3, MRE11, SHMT2, ATP5F1D, SPON2, EIF1AY, HAS2, MPZL2, DUSP6, CDK1, NPY1R, CRIP1, ETFA, CXCL12, AASDHPPT, GPX7, PLAT, CLIC5, GINS1, TAGLN, ABHD6,
MARCKSL1, DUT, MCM2, INHBA, COL3A1, SRGN, THY1, CDH11, GZMK, CCNE2, CYTL1, FABP1, PLXNA1, ANK3, CDH2, DPYS, AMDHD2, TPI1, CCL19, NID1, UGT2B28, MRPS16, CYP4A11, DSG1, MPO,
DSE, DTL, THBS1, RCN2, TUBB2A, PLAU, PAPSS2, SELENOP, POLR2L, PRIM1, GNLY, CSTA, GAS1, DUSP11, FEN1, SLC1A1, PLGRKT, EEF1D, PNKP, RUFY3, PYROXD1, PCOLCE, FXYD6, PDLIM5, FLT3,
TOR1AIP1, KRT14, PAH, KDSR, AHCY, GGH, SUGCT, ARG1, SLC17A3, TYMS, ISG20, CCN1, CD200, SNRNP25, GPER1, ID4, RPS4Y1, PTGER2, FUT1, KCNE4, CHSY1, SERPINB1, DNASE1L3, CA2, ADGRE5,
MSLN, NQO2, CLEC11A, EMILIN1, ELK3, GOLT1B, PSMB9, THAP12, KLF6, SCGB2A2, CDC7, GSTT1, MRPL15, FABP4, GMFB, DMAC2L, SLC25A46, EGF, AGTR1, ZBED2, VCAM1, POLG2, SACS

Down-regulated or lower (244):
UPK1B, GALNT2, CES1, GPRC5A, CDH1, FIG4, PAN2, UBAP2, DAPK1, LMO4, UPF2, POLR2J, PBX3, PRKAR2B, TULP4, PFN2, AKR1C3, ADM, NEFH, PER2, PPP1R13B, DRC9, FAM117A, SPP1, FABP6,
G6PD, BTG2, GPX2, ADGRA3, SEC61G, COG5, CPA3, CTSV, OSR2, PAPOLA, HDC, LAMC1, TSPYL5, SFRP4, MAOA, FUCA1, KIF14, AKR1C2, MRTFB, E2F2, FZD5, BUD23, FGF13, DDX42, MAGEA3,
LMO3, ALDH1A1, CARMIL1, SLC7A7, CAV1, REG1A, ZBTB40, CHST2, TKTL1, NQO1, UCHL1, TNS3, MECOM, RPS6KA5, TCIM, CRYM, KIF20A, CXCL5, KDM3A, STC1, PINK1, DACH1, FOXO1, APBB2, IL13RA2,
AUTS2, CFD, ERBB4, SSX1, PIR, PARD3, CSGALNACT1, KCNN3, CREB3L2, CNOT6, GLUL, DEPP1, PBXIP1, DSTN, GALNT12, TPD52L1, CHCHD3, HIC2, PRKCH, SLC7A5, NBPF10, MAGEA12, MAGEA6, F3, ITGB3,
IGFBP2, IQCK, MID1, GCLC, SSBP2, DNAJB6, AKR1C1, KRT13, LAPTM4B, PROM1, CA8, ALDH18A1, PROCR, KRT19, PPL, CCDC86, VWF, ARL4A, TPD52, DLD, EFHC1, TBC1D9, SPINT2, PFKFB3, PERP,
TWIST1, MKRN1, UNC13B, CIDEC, TENT5A, PELI2, TNFAIP2, LAMA4, MED1, NR4A2, FGFR3, DLK1, ATP2B4, ALOX5, PDAP1, ZNF586, ISL1, ABCC5, ELOVL5, USP7, SEC14L1, SEMA3C, RND3, FOXE1, ERP29,
RGS10, SNAP25, LRIG1, UBE2H, CBX7, TMEM255A, EPHX1, MEIS2, PLBD1, LEF1, AGR2, GPNMB, PBX1, SLC25A14, GPRC5B, TMOD1, BAG1, MYOF, RBM34, PLD3, SPRR3, CAV2, MCTP1, RERE, FTH1,
VSIG4, YY1AP1, GABRE, UST, ARG2, ACSL1, EFEMP1, GALNT7, TPSAB1, SAT1, EHBP1, BCAP31, NTS, CTSS, TAL1, ARHGEF3, MT1M, GDE1, IGF2BP3, KDM7A, ITGB1BP1, NRCAM, TMPRSS4, COL4A5, HMGN3,
FRY, ASAP2, AFF1, JARID2, BST2, SERPINI1, MMP12, TNFSF10, REG3A, SYT1, CEACAM6, PGD, PDLIM1, CD163, KCNS3, NLRP2, SEC63, DDIT3, KLF5, GNAI1, CBX1, GSDME, CPB1, TUT7, CDK5RAP3,
PLTP, UPF3B, IGSF3, COL1A2, NME5, LAMA5, DNMBP, FBLN1, DOCK9, GANAB, CETN2, DYNC1I1, LGR5, CLGN, MGP, KYNU, TXNIP, PHLPP1, NBEA
